# Cell-essential genes and growth restrictive genes in NCI-H2009

Organism: Homo sapiens
Source: BioGRID ORCS
Library: Bassik Human CRISPR Knockout Library (CRISPRn, knockout, Cas9)
Format: Pool, positive and negative selection
Genes scored: 19988
Analysis: Phenotype scores based on log2 fold enrichments
Hit criterion: Score.1 (T-score) < -2.5 OR Score.1 (T-score) > 3.0
Study: Han K (2020), PMID 32238925

KO of genes with a positive T-score results in increased proliferation, suggesting the gene normally acts in a growth restrictive manner. KO of genes with a negative score results in decreased proliferation, suggesting the gene normally acts in a cell-essential manner

Hits (2703):
ALG12, RBFA, CCNQ, NDUFA1, NHEJ1, CS, RAD9A, PTPN11, PHIP, NDUFV1, JUNB, YBEY, SCD, DMAP1, ROMO1, TNS3, EIF1, FDX1, COA7, HCCS, SYVN1, USP7, ACTR2, TEDC1, MEN1,
PPOX, ILF3, HSD17B10, MRPS33, MTR, RBBP4, ATP5F1A, CCAR1, BAP1, ARID4B, WDR83, NDUFC1, MRPL2, ARID1A, KPNA2, SLC25A28, COX6B1, E2F1, TRNAU1AP, SSRP1, NME6, WDR24, HUS1, ECSIT, DPH2,
FADD, HARS2, METTL1, DHODH, TIMM21, MRPL41, RAB10, KDSR, SEC62, ODR4, MPDU1, ACTR1A, PDS5A, ADSS2, MRPL37, PCYT1A, SLC7A5, KAT6A, OSGEP, HSPA13, FECH, TIMM22, HSD17B12, MRPS15, DNMT1,
TUBD1, JUN, NARS1, AC005082.1, CFAP410, AC007216.2, POLR1G, SUPV3L1, LIPT2, ARF1, NUDC, TARS2, DMAC1, DPH1, CYB5B, MRPL49, CCNE1, PTBP1, MRPS21, MRPL57, HMBS, BIRC6, NHLRC2, LAMTOR2, EIPR1,
SAMHD1, OSTC, ELP1, DPM1, COX11, PPCS, TAMM41, SDHD, MED16, RAD51B, DOHH, CDAN1, RPTOR, UROS, USO1, TECR, UQCC3, TSC2, MNAT1, FASTKD4, METAP1, NDUFB10, ZNF706, NDUFB9, ATP5F1EP2,
STK11, SEH1L, OTUD5, ABHD11, CCDC51, PPP1R8, AP1G1, GTPBP6, NDUFS5, TMX1, MED12, MTX2, AMD1, RRAGA, PTPA, ITPK1, KM-PA-2, UQCRQ, NUDCD3, PHF5A, MLLT1, C1QBP, CCDC25, NAPG, MOB4,
MRPL1, COX8A, DDX6, ELP5, PEX10, ELAC2, NARS2, NFIC, SEPSECS, UQCC1, IL6ST, PSMA5, ACLY, COXFA4, SCO2, DNLZ, ENO1, ILK, TM9SF3, PGP, POT1, DDX49, ASPM, CFAP20, COX15,
MRPL18, EXOC3, TOP3A, MOCS3, TOMM20, JMJD6, MEMO1, ING3, NDUFAF5, MVK, ZNF217, PGGT1B, DCLRE1C, NDUFA8, POLD2, HDAC3, TEN1, ELAVL1, UROD, SMNDC1, GFM2, PPP1R35, API5, THAP12, RNASEH2A,
LTO1, MRPS25, COASY, NOA1, PRMT7, ERCC4, IBA57, MARS1, ALG2, INTS10, FDXR, PGM3, PRPF3, TEFM, RBM33, PDPK1, TFDP1, TUBB4B, COA5, MDN1, SNRPB2, HMMR, PITRM1, LARP7, PPAN,
NSD2, NEK1, PGLS, EMC3, TOE1, POLR1H, ELP3, SPOUT1, CIAO3, PDRG1, NAE1, ARFRP1, URM1, MYLIP, HEMK2, ATP5F1B, TLN1, RUVBL1, SRBD1, SLC25A3, LIPT1, CSNK2A1, PPP6C, CEP63, UTP4,
BOLA3, ANKRD17, YIPF5, MVD, C5orf34, KDM8, ATP5F1D, CENPE, GPI, SHLD2, GTF2H4, YKT6, AXIN1, ZBTB7A, EWSR1, RPN2, NCAPG2, DCLRE1B, TMEM11, WARS2, AHCYL1, COX18, PAICS, DIS3, ZMYND8,
POC1A, WDR73, RPS16, OR4F17, ATF4, EED, QRSL1, CLPP, PCYT2, MCL1, INTS5, SLC25A19, GADD45GIP1, NDUFC2, DDX5, ANGEL2, SMC2, DMAC2, GRHL2, PCID2, SSBP1, NKX2-1, MTRF1L, UFSP2, MRPS12,
COG4, POLR1A, FANCF, THG1L, PHB2, PDHB, TUFM, COPS2, HYPK, PPCDC, SPC24, UNC50, OGT, MMACHC, CENPM, LIMS1, MRPL17, EFL1, TKT, HECTD1, CFLAR, WARS1, EMC6, BRD2, ZBTB7B,
SHLD3, CR769776.1, AARS1, SLC25A1, CHP1, TRIT1, AC008132.1, RPS19, RP11-603J24.9, RNASEH1, PKMYT1, EMC1, CAB39, RAD1, SLC4A7, MRPL4, CNOT11, KRAS, GIGYF2, SEC63, VPS35, GTPBP10, TBC1D31, DNM1L, MRPS30,
H3C15, ELL, MRPL13, COX4I1, PKM, LAMTOR3, EIF4G1, MRPS18B, DPH6, CAD, FANCG, PIK3C3, PPP4C, PSMA3, WRAP53, MRPS34, HAPSTR1, SPCS3, IMP4, RPUSD3, TPX2, MRPS2, H2AX, TXNL4B, UQCRC1,
NUDT21, REXO2, CIAPIN1, PSMG3, RP11-45M22.4, CRKL, NDUFA6, CNOT8, TFB2M, MRPS24, MIS12, UBR4, GRWD1, TUBE1, FH, SEL1L, HIRA, APEX2, UBE2A, TRMT10C, COQ9, MRPS17, MTPAP, WDR33, TSEN34,
COX5B, ELP2, CCNH, MRPL36, URB1, NDUFAF3, TBL1XR1, TRMT61A, YARS1, UBE2Q1, BLM, SEPHS2, RSL24D1, RMND5A, AC139426.2, AHCY, SDHA, IPO11, TRIR, ERCC3, FEN1, DSCC1, AC004824.2, TIMM10, WDR18,
DYNLRB1, AP000304.12, CEP152, MRPL35, MRPS22, SNF8, PHF6, RPL3, CDC37, SARS2, DDX1, DTYMK, TRIM37, TPRKB, MRPL21, IARS1, MRPS28, DTL, PSTK, CLUH, MCAT, XRN1, NUBPL, DKC1, NEDD8,
VPS25, SLC25A51, BRAT1, TFB1M, HNRNPA2B1, NSF, PRKDC, TTC1, SLC35A2, TENT4B, CMPK1, CTNNBL1, TPT1, CCNB1, EGFR, OTUB1, FNTB, G6PD, HSP90AB1, FTO, DNAJC24, STAT3, MRPS7, YPEL5, CAND1,
RPE, STEEP1, LA16C-431H6.6, SMARCB1, NAA10, RP11-512M8.5, PGK1, ZMPSTE24, CHMP5, ADSL, KIF2A, KIFC1, MCM5, CLCC1, KLHDC3, NDUFS7, NUBP1, THOC5, HSPA14, DCUN1D1, DHFR, PPAT, TPI1, WWTR1, VPS13D,
PYROXD1, FBXL18, ICE2, SP1, MTRF1, MRPS18A, ATP6V0C, URB2, WDR7, KANSL3, GLYR1, TRNT1, HTD2, ATIC, MYBL2, NDUFB8, UBE2M, DDA1, ISCA2, CTU2, IPPK, FKSG49, BMPR1A, COX7C, ILF2,
ITGA3, PPA1, SEC61B, MRPL51, C9orf78, TRAPPC1, HACD2, NDUFA9, FBXO22, CHMP7, GABPB1, OSBP, HGS, SS18L2, SCYL1, EIF6, PARG, VPS16, RPUSD4, ALAD, TAFAZZIN, CTCF, ZNF800, FANCC, KMT2A,
BRD8, RAD51D, MESD, ZC3H7A, RTTN, MRPL39, DDX10, CARS2, PUS3, TUBB, KDM2A, MRPL15, AC009060.1, DNAJB11, SRSF11, MRPL28, TARDBP, MRPL14, EZH2, METAP2, COA4, RBM47, GTF2E1, PRPF38B, METTL14,
NOP2, CDIPT, EXOSC8, MRE11, ACTR3, AMBRA1, MRPL55, PPP1R12A, ACIN1, ZNF628, RIC1, INTS6, IPO9, MRPL45, COX14, FAM120A, DIMT1, RNF25, REXO1L10P, ACSL3, STT3A, PFDN1, SLC30A9, GTPBP4, IGKV1-39,
SRPRB, MED25, EXOSC7, MRPL27, ZPR1, RABGGTB, CLASP1, DAZAP1, DBR1, NOC3L, WRAP73, S100PBP, POLR1B, PTPN23, XRCC5, WDR74, IREB2, MTA2, CEP135, CTD-2545G14.7, NGDN, PPA2, WDR75, PCED1B, GAPDH,
MRPS6, FZR1, GNB1L, DPH3, RPS8, NUP50, DNAJC8, CIAO2B, ALG1, RCC1L, PI4KA, RPL11, ALG3, THAP1, CGB3, RP11-894J14.5, SLC7A1, PIGQ, POLR3C, CCT5, SOS1, DNAJA3, CAP1, FARS2, USE1,
MRPL11, HK2, ATM, ALYREF, ATP5MG, LCMT1, FDX2, STN1, PRKAR1A, MAPK6, PSMB2, ACTR6, TBCB, ACACA, COX6A1, ATP5MJ, MRPS5, ZNG1F, SLC25A5, AP2M1, BRAP, SETD1A, PFAS, AC114546.1, MTRR,
SURF4, PSME3, TMED2, TMEM165, SDHC, CEP57, LIAS, TRAPPC4, ADAT2, AL353608.1, HNRNPD, POLRMT, NCAPD2, ARPC3, PPIF, CTU1, ORC4, USP8, LAMTOR4, RMP64, COPB1, SREBF1, CNPY2, CCDC134, CHCHD5,
TIPRL, NSMCE2, CTC1, COPG1, AURKAIP1, SLC25A26, TINF2, PCGF1, RBM17, PFDN5, DOLPP1, CCDC77, PDCD6IP, NDUFAF4, CYCS, PRELID3B, CREB1, RPL18A, BLTP2, DDX55, PON2, BTAF1, EFTUD2, MECR, STARD7,
HSP90B1, MRPS27, MRPL46, AUP1, VBP1, NELFA, UBA3, MRPL3, UQCR10, UGGT1, FASTKD5, MRPL9, SCGB1C1, PDHA1, NDUFAF6, AC002472.1, CENPI, RAD51C, RBM12, VPS53, COX10, MGAT1, NDUFS8, UBE2L3, DDX23,
CPSF4, UBR5, MRPL50, MRPL53, PGAM1, NDUFB7, RPL5, WDR55, TRMT5, PRIM2, TRA2A, TTI2, GAB1, BRD1, IER3IP1, SDHAF1, MAD2L2, VIRMA, LRIF1, AAGAB, GOLGA8S, BSG, TIMMDC1, PPME1, TEDC2,
COQ5, DCTN1, SRP9, MRPL19, KEAP1, HSF1, USP9X, ABI1, ARPC2, RPIA, SBDS, MSL1, NDUFS2, NVL, CDIN1, CD151, POLR2A, NDUFB5, RCL1, NMD3, MRPL30, MLST8, CCDC12, METTL15, SELENOI,
RP11-127H5.1, MYC, SARNP, NDUFA3, MTO1, DDI2, LIFR, WDHD1, SKIC8, DDX39B, TTLL5, NAA35, UBALD1, PCBP2, RPS27A, TRAF2, GLRX3, RBM28, TTC14, SYS1-DBNDD2, TWNK, ATP2A2, FANCA, TP53TG3B, OXA1L,
VMA22, CALM2, PRPF8, RTRAF, WDR12, HSCB, PEDS1, SLC33A1, THOC1, FANCI, BCCIP, WDR26, ATP5PB, PRMT1, UBE2D3, OXSM, SPICE1, FURIN, COG1, NGRN, PELO, MSTO1, POLDIP3, KIF22, VDAC1,
PDAP1, CERS2, UFC1, NDE1, ZDHHC11, PCNT, CDC50A, METTL16, LAS1L, GSPT1, AURKA, NCAPD3, NKAP, SLC2A1, MRGBP, MTFMT, DLST, ELF1, PSMD2, NKAPD1, GTPBP3, USP17L23, WASHC5, RHOA, SMARCA5,
RTF2, IFITM3, MCMBP, AIP, PARS2, PARVA, NPIPA8, RP11-795F19.5, DARS1, SCO1, SRPK1, RP11-618P17.4, TRIO, INTS9, EXOC2, SASS6, NDUFAF8, LONP1, CHD8, NPIPB7, TOMM70, SRSF6, COG3, INTS11, TAF1A,
KIF23, SMG9, ZFC3H1, NDUFAB1, MED1, CLASP2, NDUFAF7, FAM91A1, RP11-73M18.2, WI2-3308P17.2, CDK10, EHMT2, MBTPS2, MRPL32, IPMK, EXOC5, MTCH2, TRPM7, NCAPG, INTS15, ITGB1, USF2, CDC123, IGKV3D-7, FRG1BP,
PIK3CA, MRPL33, ZC3H11A, CCT8, USP24, MRPL22, NRBP1, CHD1, IPO5, CDC25B, H2AZ1, ARID4A, TXNRD1, TAF1C, SMC3, HUWE1, NSMCE4A, SAMD1, C6orf136, FAM133B, EMC2, ZWINT, GPN2, ELP6, SPDL1,
PFN1, RARS1, PDS5B, PABPC1, VARS2, TADA2B, FBL, BAZ1B, NUP188, WDR48, DNAAF10, SOD2, POP1, SNUPN, ERCC6L, FAR1, CCNC, RPL35A, DDX28, UBA5, TMEM126A, MED11, PSMD3, CPSF1, NSMCE1,
GOLGA8G, BCAS2, CENPO, GGT2P, RP11-108K14.8, GTF3C3, ANAPC15, SENP6, DPH5, MRPL20, THOC6, ANKRD52, CIMAP1D, RP11-467N20.5, ALDOA, FARSB, EIF3K, WDR77, NAA15, SPATA2, PELP1, KLHL12, C3orf38, SUCLG1, PNKP,
VPS54, RPRD1B, AC024592.12, SMC1A, CCT7, PIK3R4, RIF1, DPY30, ACTR8, AL354718.1, CRAMP1, ALAS1, BCL2L1, SP3, IGKV2D-28, KCTD10, FAM27E2, ATP6AP1, GRSF1, RAD17, SUMO2, COQ7, WDR70, TSR3, NDUFA5,
OPA1, POLE3, DIAPH3, PTPMT1, EXOC8, AIFM1, NUF2, MAGOH, PDXK, DCTN4, GINS2, MZT1, TP53BP1, RGP1, RPLP1, TADA2A, PSMF1, ATP6V1G1, PPIE, RAB3GAP2, COA3, NUP85, MNT, TUBG1, U2AF2,
SETD1B, FAF2, NDUFAF1, HASPIN, VRK1, SNRNP40, DCTN2, MRPL47, DDRGK1, TRAPPC13, NADK2, NR2C2, YY1, GLMN, PRPF6, VEZT, PDCL3, TSGA10IP, AL050302.1, DR1, PGD, PKNOX1, SRSF7, VHL, ICMT,
PNISR, LUC7L3, CHMP6, UQCC2, PYURF, IDH3A, YME1L1, PLK4, COPS5, KIF4A, HAUS7, RNASEH2C, ZNF511, ZNHIT2, FARSA, DCTN3, TRBV4-2, EXOSC1, DDX56, TIMM50, STIP1, MRPL42, AASDHPPT, UBE2Z, HEXIM1,
RPL13A, TRMT1, COX6C, GABPA, TARS1, TOMM40, TRAPPC2L, RMND1, INTS8, DOT1L, MAP3K7, EXOSC6, DHX36, MRM3, BUB1B, PEX6, TSC1, WBP4, SF3B1, BRD7, NOL10, CKAP2L, RAC1, SNRNP200, RSL1D1,
MED4, GID8, VMA12, SNRPD1, XPO5, MRTO4, EIF3L, HEATR3, ZNRF3, ZNF622, EMSY, EIF3I, GTF3C4, TRUB2, INPP5K, YRDC, RC3H1, GPHRB, GPX4, TERF2, LRRC14B, ELOC, VPS51, DHPS, PPIH,
RPL36, ALG5, TRAPPC5, GCSH, JAK1, MCM4, UBE2G2, ZNF143, HELZ, SACM1L, CDKAL1, C19orf25, PDCL, STXBP3, UXT, MRPS31, RCOR1, DNAJC2, TOMM22, BORCS7, FAAP24, TCP1, IGKV4-1, UBE2J2, TNPO1,
SRP68, RANBP9, NUTF2, EAF1, MTRFR, MPI, MED24, COMMD5, PPIL1, DNTTIP1, PPP2R5C, SBNO2, HINFP, CXXC1, POLE4, CENPH, WDR36, RACK1, HNRNPH1, HSPA8, CLPX, RNF139, SIN3B, ZMAT5, SMAD4,
NDUFB4, TAF4, GTF3C5, CFDP1, SF3A3, PAXBP1, TAF8, PPIAL4D, CDK7, DPAGT1, ERCC5, GRB2, HSD17B4, EIF2B2, DRAP1, MRPS18C, REXO1L1P, CTD-2545M3.6, GOSR2, TIMM17A, ICE1, NBN, WDR43, BX088651.2, CEP295,
PIGL, NUBP2, PRPF19, IGKV3D-11, CPSF3, SACK1H, BYSL, NEK2, CNOT2, SSR2, UBE2C, DCPS, ATP6V1D, AL445665.1, LIMS4, BARD1, PEX1, DNAJC11, AGK, RNASEH2B, FAM27D1, RP11-683L23.1, RPL6, NOLC1, PFDN6,
GNL2, MBD3, SNRNP25, SRPRA, AC027307.3, ARPC4-TTLL3, AC116407.2, ACR, BRCA2, DLAT, HNRNPU, PPP1R10, SNRPB, SSR1, PTDSS1, SMG6, FAM3A, NAA25, CGB2, FLCN, TFAM, RNF8, TANGO6, COG8, MBD3L3,
POLD3, NIP7, SFMBT1, EARS2, DNAJC21, MDH2, SUB1, EXOSC2, UBXN7, SMU1, MTIF3, NBPF10, MTERF4, NUMA1, PRDX3, ZBTB11, GTPBP8, TACO1, TSR1, MARS2, DCAF1, RUNX1, SNRPE, CCDC6, PPRC1,
CYFIP1, CBFB, SNAI1, RABL2B, ACAD9, TASP1, WASH4P, FKSG62, ENDOG, RPL34, USP5, UBE2T, MBTD1, MED9, IMP3, PRKCSH, ZMYM4, MATR3, VPS29, SARS1, MORF4L2, TMED10, HTRA2, RRP15, CPSF2,
KRTAP5-7, GET3, PRMT5, LSM6, COG2, EPC2, CWF19L1, INTS3, LLPH, FPGS, SMARCA4, PEX3, DHX38, UFL1, FIS1, RBM27, ACTR10, MEAF6, ILKAP, DHX9, TAF6, WDR4, PHF23, COX19, DDX51,
RPSA2, RPA3, VPS52, CHAF1B, IPO13, COX17, NXF1, PDSS1, EXOSC4, PBRM1, TMX2-CTNND1, COQ8B, ACO2, DLD, GJA8, RAF1, MARCHF6, COPS8, OR9A2, RPL18, NBPF14, RCC2, NUP37, COG7, NECTIN4-AS1,
CCNK, NAA20, ARNT, PRORP, RER1, CEP55, PIGS, KTI12, ISY1-RAB43, ATP6V1B2, KMT2D, TELO2, ALG9, OR7G3, KAT2A, UBE2K, SEC61G, CIP2A, TSEN54, CRK, RAPGEF1, CNBP, KIF20B, MGA, SLC25A37,
IARS2, OR2C3, RICTOR, RPLP2, CMAS, PPP1R15B, DUX4L5, MCM7, RXRA, UBE2H, XRCC2, ATP5MF, TBC1D20, CFAP97, LIG4, POLR2H, RAD51, RPL15, TALDO1, RECQL4, BOP1, RARS2, MRPS11, AL138847.1, KMT5B,
PEX13, RFC5, ATP6V1F, MAEA, OGA, UBE2J1, RPP21, FBXO11, LSM11, PSMD13, UBTF, COX16, PARL, CHCHD1, NAA38, POLE, SRP54, H2AC19, CYP4F31P, RP11-514P8.7, ATP5F1C, SIRT6, GRPEL1, LEMD2, MBD3L4,
CTB-102L5.4, PIGA, SEC13, NUP155, DIDO1, GAR1, ISG20L2, MRRF, IRX2-DT, SPATA31A3, AP001024.1, KAT7, TMEM41B, SNU13, CKS1B, RPL37, FOSL1, GPSM2, SAMD4B, MEPCE, C8orf33, FOXD4L1, AP1B1, UQCRFS1, BHLHE40,
CEP85, OR8U3, BCAR1, UBA2, PPIL2, CHMP2A, LSM7, EXOC1, XPO4, TSLIG3B, ERH, FANCB, PFDN4, SET, SLMAP, CDC16, POLG2, RIOK2, ATP1A1, DGKQ, DAD1, FAM174C, ZNF687, XPNPEP3, CCDC137,
AP001024.2, TRAPPC3, PEX26, BRK1, CGB8, NCOA4, ZNHIT3, HAUS3, ANKRD20A4P, FAM27B, BPTF, MCM3, PPP1R2, SAFB, BUD31, TRIP11, RINT1, ATL2, RFT1, STT3B, NOMO2, CEP57L1, CTD-2510F5.6, CSNK1D, RPS4X,
SLC20A1, SSR3, ZBTB17, TRAIP, GMPPB, KCMF1, DHX33, INTS12, CDCA2, GOLGA8K, MTOR, NFKB1, RPL29, SSB, SRSF9, DHX30, MIOS, SINHCAF, ERCC2, PPP2R2A, RSU1, CHMP3, ENY2, NOM1, DCTN5,
UBE2QL1, AC021860.1, ACSL4, MTIF2, TIMM9, NDOR1, NOSIP, MARCHF7, MRPL40, CMC1, RP11-343C2.9, HNF4A, ATP5PD, SRSF10, BRIX1, FNDC3B, EIF1AD, COX7B, MT1B, NDUFS3, RBBP6, PANK4, RP1-241P17.4, KARS1, NFIA,
SRF, RBM42, ZW10, CTR9, DHX35, PALB2, NANOG, ONECUT3, PUM3, AC093157.1, GTF2A2, PWP2, THRAP3, AGPAT1, TAF3, EPRS1, AL357673.1, INTS13, MYBL1, OGDH, DLG5, RPP30, PHF10, RNF121, THAP11,
CDK9, POLR2J, TFIP11, NOL7, TRIAP1, LOC644634, NASP, NDUFA2, SURF1, QKI, AARS2, USP36, SFXN4, MIR3654, RAD51L3-RFFL, EIF5, NDUFS1, PDZD2, IGKV2D-40, POLR1E, OR5G3, ARID2, PARP1, IGF1R, TGFBR1,
PMVK, ORC3, NOL11, MRPS26, ZNF709, CSE1L, POLR2E, VPS72, COPB2, WDR44, NUDCD2, RP11-65D24.2, ACTL6A, ADAR, SRP72, PRP4K, TRIM28, YAP1, POLDIP2, MRPL54, NBPF9, ABCF1, SUZ12, MRPL48, FRG2C,
LIG1, LMNA, PIAS3, ATMIN, LAMTOR1, SMG8, PCBP1, SNRPC, PLAA, GANAB, TEX10, HAUS8, ESCO2, PET117, EXT1, PPP2R1A, PTK2, PES1, TXNDC17, HSF2, MIPEP, SEC14L1, SEMA4B, RRP8, DERL1,
SCFD2, INS-IGF2, SKP1, C19orf53, TMEM208, METTL17, RNF166, PDE12, GTF3A, BAG6, TSFM, CCT4, TUBGCP4, MAPKAP1, BCL2L12, CAPZB, ORC6, RHBDD3, ARIH1, TMEM70, YAE1, LSM3, HTATSF1, LYRM2, GNPNAT1,
CEP97, MCM9, CSTF3, HMGN2, HNRNPK, TAF2, PIAS1, XRN2, DOLK, ZBTB43, SLC39A9, COG6, ELOVL5, RBM26, ADAT3, RSPH10B2, PEX14, RFC3, ABCE1, PAIP1, KDM1A, MPC2, RNF43, COMMD8, NPVF,
ALG8, MRPL43, MICOS10, CDK11A, H1-4, HDLBP, MCM6, RBM34, ANKLE2, ARMC7, LTV1, GOLGA6L4, NAA30, ZNF74, BRPF1, ZNF777, YARS2, MRPS10, BUB1, TAF13, VCP, IST1, CITED2, RYBP, VPS36,
SUGP1, NDUFAF2, PIDD1, RP11-321N4.5, CYC1, P4HB, TFRC, UTP14A, IGLV2-33, MICOS13, B3GALT6, PSMG4, 100133175, AC137932.1, UPF1, TCOF1, SPCS2, IGKV2D-29, MISP, E2F3, SSBP4, ZNF620, UBE2Q2P16, ALKAL1, NDUFS6,
PIGF, SNAPC5, ZER1, PTAR1, TVP23C-CDRT4, CDC20, IMPDH2, RPA2, MED27, TADA3, DDX42, BEND3, SECISBP2, PET100, IGHV3OR16-13, ELF3, RAB7A, CMTR1, NELFCD, MPC1, URGCP-MRPS24, GTF2F1, PCM1, PKN2, VPS26A,
CLOCK, RRS1, UTP6, L3MBTL3, MAK16, PPIL4, GPS2, LETM1, NUP98, MTREX, ABHD12, IGKV3D-20, SCAND1, PIGT, RHNO1, MED19, ELOB, CARS1, FOSL2, MORC2, CIC, EIF4ENIF1, BRD9, RPS19BP1, NR2C2AP,
CACUL1, TCERG1L, CAPRIN1, XRCC3, TOPBP1, IGKV1-33, POLR3K, BCL11A, SLC4A5, RAB6C, FRA10AC1, LRATD2, SERHL2, NOP14, ZFP28, CALM3, RPS28, SRP19, UQCR11, BCOR, SAP130, NPIPB6, MRM2, NDUFA10, POLE2,
LAPTM4B, ZNG1A, EXOC4, WNK1, YIPF2, FBXO32, SLC6A19, FOXD4L5, AL645730.2, DIAPH1, AP3D1, PREB, ADIPOR1, GET4, ZBTB2, ESRP2, RMI2, TMEM65, SLC6A18, PSMA2, RBM10, RMI1, MAPK14, PPFIA1, SEC11A,
GNL3L, EMC7, VPS18, ISCA1, FAM9C, SKA1, CTD-2410N18.5, MCRIP1, SNRPA, GMEB1, GPKOW, NDUFB11, PARP16, AGPAT5, FAM106A, FOXK1, PRR14L, FOXK2, RPS3A, GET1, B4GALT3, CHERP, TLK2, ANAPC13, SERBP1,
FANCL, YEATS2, ZFAT, POLR3D, GTF2B, TAL1, URI1, VPS9D1, POGZ, ERAL1, RTEL1, KRI1, SGO2, RP11-585F1.10, CDK2, UBE4B, VPS45, NOC2L, BRF2, KRTAP5-8, SWI5, BX088651.1, ATP5PO, CLTC, RAD50,
CEBPZ, CPSF6, DROSHA, WAC, CINP, MRPL24, WDR82, ZNF513, CTXN1, SKP2, PDSS2, TUBGCP5, LILRB1-AS1, NQO1, CIT, SUPT16H, NELFB, RWDD4, MTERF3, ZFP36L2, NDUFB2, RANGAP1, PSMG1, PIGP, NIBAN2,
KIF18A, AEBP2, DHRSX, IDH1, SOD1, NAMPT, CARM1, DERL2, BARHL2, IDI1, ESPL1, LARP1, NHSL3, NABP1, GGNBP2, VPS37A, AC103801.2, TNFRSF9, NUCLEOLIN, GEMIN2, TUBB3, NOP56, IMMT, ITGB3BP, USP48,
SPATA33, SKA3, DNA2, SP2, TYMS, RNF40, NCKAP1, RSF1, NLE1, KGD4, PIGU, IGLON5, CARMIL2, ATF1, HNRNPF, KLF16, LINC00999, TRMT11, DUS1L, EPAS1, USP1, RASA3, VPS41, TRAT1, GOLGA7,
AMY2A, STAU1, LARS2, USB1, SYS1, ACADM, RPS29, TBCE, USP14, MRPS9, UXS1, ANGPTL6, FRG2B, SFSWAP, TTPA, XPO1, KATNB1, MRPS16, SDHAF2, PRMT6, CDC34, MLLT3, PNN, DCAF7, TRBV10-2,
TRBV6-6, IGLV2-14, ANKRD11, ARMC1, NGLY1, RTN4IP1, MTG1, CNOT6L, CFL1, IDE, MDH1, NFS1, CCNE2, SGK2, B3GNT2, HNRNPA0, NAA40, NOP53, CDH10, CHAF1A, FNBP4, CDCA8, MRPL44, RIOK1, AQP12B,
KIF20A, DPYSL4, RPL35, ZNF572, HDIP1, CTC-260F20.3, ARHGDIA, DNASE2, EEF1A1, RRM1, MMP23B, GGA1, AC137056.1, BIRC5, NCBP1, RPL7, RPL38, SIAH1, TRPS1, ZBTB35, PMPCB, MDC1, TUBGCP2, CEP43, COQ2,
ANAPC2, MPHOSPH8, EXOSC5, CCDC14, HNRNPA3, KIFBP, PTTG1IP, EIF2B1, RPS9, XPO6, WBP11, ZRANB1, DARS2, MRPL34, ALKBH7, ARCN1, NDUFA7, PSMC5, RANBP1, TAF5, CUL3, TRAF4, TBC1D5, SYNCRIP, SPAG5,
RTCB, TMED9, NOP10, UNC45A, DTX2, BRICD5, PRAMEF5, LCE1B, RP11-295P9.3, FAU, RPRD2, IGHV3OR16-9, PSMG2, TM2D3, OR6N2, PABIR1, ALG14, FAM153B, OR5AR1, SPATA31A1, FXN, PEX2, SURF6, TFG, SCFD1,
TPPP3, CCNL1, LCN8, GOLGA6L1, DOCK1, ELANE, GART, ITGA10, TASOR, TIPARP, NOB1, TRMT6, CTNNBIP1, ZC3H10, SGF29, GARS1, IGLC3, DYNLL1, USPL1, DDX52, CLSPN, GINS3, RBM48, GGTLC2, CTAGE9,
RP11-598P20.5, NSMCE3, SMPD1, PEX11B, CCS, MON2, EXOSC3, MRPL16, PDP2, COMMD3-BMI1, ARF4, NUP88, COIL, NRDE2, MED30, WASHC4, CDC5L, MOS, NTF4, TFCP2, ZNF141, CYP4F11, ZNF792, WAPL, FNTA,
RANBP2, RBBP5, GPAA1, RABGAP1, UTP20, NTMT1, LARS1, PTCD3, PLB1, MIGA2, RPS20, TCF7L2, TERF1, SF3B3, DCAF13, IGLV3-9, RNF20, MRPL38, LZIC, PIGO, PUS10, PGAM5, DAOA, OR2Z1, CAPN14,
OST4, RPA1, SLC9A3, SLC39A7, H3C1, FUBP3, STOML2, ZNF492, MANBAL, DYNC1H1, GFER, HMGB1, SLC4A3, PRDM2, HYOU1, TTC33, UIMC1, ANKRD49, CENPK, MMS19, NAA50, UTP15, ZMAT2, H2BC18, LINC02912,
SON, BANF1, CCP110, RABL2A, DNAJC9, UTP25, IGLJ1, PINX1, PPP2R3C, ELOVL6, PCGF5, GNPTG, ZNF598, VKORC1L1, CTD-3222D19.2, ORC5, POLR2B, SNRNP70, TLE3, RNGTT, TIMM44, RBM15, SMC6, CNTROB, SLC43A2,
S100A7P3, MTRNR2L12, AC131097.4, AP001885.1, PCNA, RABGGTA, EIF3M, IGKV2-24, MRPS23, CRLS1, UBA6, GPBP1, GATC, ZNF775, APRT, RPL10A, TONSL, TFAP4, GBF1, CTDP1, DEPDC1, COA1, NMNAT1, RSRC2, CENATAC,
ZNF517, TICAM2, NUTM2A, GFPT1, LIG3, NFE2L1, IPO8, MCOLN3, GSDMC, JAKMIP3, GRK2, ATP1B3, HSPE1, RAD52, RPL23, EDC4, MED18, TRIM49, WNT5B, HIGD2A, EME2, CLEC18B, CBX3, COL5A3, ZNF593,
ATOSA, CCDC86, TXNDC15, NUS1, SLF1, DDOST, MUC5AC, UQCRH, MBD2, KPNA6, UBXN6, GFM1, TGS1, CBFA2T3, MCM2, OR1F1, SDHB, UAP1, UBE2N, SLC16A3, EIF4E2, SLC7A11, GEMIN8, GPATCH1, SCAF1,
ING5, RP1-309K20.6, AC004076.7, PSMC3, SAE1, ZNF343, UBL4B, CHAMP1, GPR142, PRAMEF15, TMEM258, GTF2H2, NFE2L2, ATP6V0D1, WASF2, SMYD5, ZNF335, UAP1L1, PPTC7, LINC01561, ECHS1, KIF14, GPN1, CHTOP, NOP58,
TLE6, ZFP91, H2BC12, GKN2, TP53TG3D, SF1, ZMYM2, PIGK, KDM4B, MRPS35, TMEM164, LMNTD1, QARS1, YEATS4, RBM14, ANP32B, DUSP12, ADNP2, ANKRD28, SLC35A3, ZBTB4, C20orf96, ZNF540, FAM151A, H2BC5,
RPL22, TRPC3, DEK, EXOG, YBX2, COQ4, COMMD10, ATP6V1H, SLC30A8, RNF212, ATP5ME, GGT1, GLUL, IGLL1, INPP5A, RANBP3, UNC13B, NCAPH, COMMD2, ARGLU1, CENPN, SHD, ARHGAP11B, RNF168, POLR3H,
RP11-944C7.1, FOXC1, ID1, PSAP, RAD23A, RNH1, SNAPC2, MADCAM1, SRRM1, NPRL2, LSM4, IGKV1-37, RP4-539M6.19, FLII, NPIPA1, EIF5B, WDR1, RUVBL2, CAPN11, SNX27, PNPT1, ATPAF2, PAQR4, MRPL10, TMEM184A,
ADAMTSL5, GGTLC3, DRC4, DRG1, UGCG, F8A1, ASH2L, NMRK2, OR4A15, TRAF7, CTPS1, SLC6A9, SAP30, CNOT10, CPNE7, RNF114, TMBIM1, NOL6, DDX59, UTP23, NUTM2B, TIMM23, ZGRF1, MYO10, PPP2CA,
RNF2, SS18, RALBP1, SAMM50, OLA1, PAM16, SBNO1, TTC27, DCP1A, SLC12A9, LSM2, WDR89, LDLRAD1, LAMP1, MOGS, AGPS, PRRC2C, ELP4, ANAPC4, NTAQ1, SUPT20H, SMPD4, MCPH1, MRI1, PYGO2,
COX20, AGAP4, COX6B2, RP11-133K1.2, RP11-287D1.3, CSNK1A1, DDB1, E4F1, EEF2, PROZ, AP1S2, RPP38, ZHX2, IGKV1D-43, NSUN5, TMEM135, SMIM2, ATAD3B, ZCRB1, SAPCD2, AL590452.1, XRCC6, IRF2, B4GALT7, MPRIP,
METTL3, ATG9A, MALSU1, FRG2, BORCS8, AP000974.1, CDK5RAP2, DNAJC5, RMP24, REPS1, SPATA31G1, DKFZP761J1410, NRDC, RPL30, SYMPK, TNFSF14, NUP62, CSTB, RPS3, U2SURP, AIRIM, UBE2W, PRKRIP1, SYPL2, H3-5,
DKFZP434H0512, AC103809.2, HADHA, FXYD3, CLASRP, RLN3, RPL7L1, RP11-399J13.3, EFNB2, ALDH18A1, STIL, ZSWIM8, TMX2, S100A14, NDEL1, ADAMTS10, ANKRD24, SF3B6, C3, TTC4, EIF3B, PRPF4, FERMT2, GNL3, IGLV4-3,
HENMT1, FAHD2B, BOD1L1, DYNC1I2, FOXA3, PIGH, TEF, VCL, SF3A2, CKAP5, CCDC40, AKIRIN1, SLC25A46, TUBB8P7, DNM2, ETF1, IRAK1, PEX12, BECN1, KHDRBS1, CABIN1, FOXRED1, EHMT1, EIF2A, BTF3L4,
TMEM54, FTSJ3, VHLL, AL353354.2, DNAAF5, RP11-794P6.2, DDT, ATN1, FABP4, NRF1, RPS12, SART3, SHC2, PAPPA2, TMEM52B, OR6F1, TRIM73, ATP5MF-PTCD1, ZNF561-AS1, LINC02692, CHD4, NDUFV2, PSMD1, STX4, CTDNEP1,
TRBV6-5, TYW2, DDX27, VMP1, 100133301, AC136604.1, CSNK2B, PSMB5, SGK1, SPTLC1, STRAP, MMD, SPCS1, ERGIC2, YJU2, LENEP, CMBL, ADAMTSL4-AS1, AC079354.2, FCGR1BP, SART1, SPINT3, IGLV8-61, KIF15, FANCM,
OR7D4, PRAMEF11, DUX4L7, AC025287.1, AC016885.1, AL356356.1, HMGA1, RPS11, SRC, TM4SF4, NUP93, PRR14, SMIM5, CTD-2192J16.22, CNOT9, ANXA13, SLC25A10, PBX1, PFDN2, GGPS1, DDX17, TMEM184B, ANAPC11, ZC3HC1, TUBA8,
LCE2C, KAT14, RP11-1102P16.1, MAT2A, SMS, CIAO1, CASC3, GBGT1, RGS17, MRGPRE, GMNC, PSMA7, TTF1, YES1, ZNF148, AMMECR1, GEMIN4, OR4F16, MED10, MRPL52, SLC44A3, TAC4, RP11-458D21.5, BFSP1, ATXN2,
LATS2, PCDH20, METTL5, SCAF8, KCNQ5, CDK16, PAGR1, ZSWIM6, KMT2C, SEPHS1, FASN, MBP, PALS1, RFX7, GSKIP, SLC39A1, PRMT9, ENC1, PAXIP1, E2F7, QRICH1, GSK3B, RBFOX2, CEP20, KIRREL1,
TFPT, PAN3, TAOK1

Cells: NCI-H2009 (Lung Cancer Cell Line)
Setup: Timecourse, 21 Days
Phenotype: cell proliferation
